Gene list: CPC004 VCAP 24H-testosterone-10.0
Species: Homo sapiens
Database: Enrichr library LINCS L1000 Chem Pert
Set type: genes differentially expressed after treatment with a drug or compound
Resource: https://clue.io/

Up-regulated or higher (40):
- AAGAB (alpha and gamma adaptin binding protein)
- ACKR4 (atypical chemokine receptor 4)
- ADCYAP1 (adenylate cyclase activating polypeptide 1)
- ADO (2-aminoethanethiol dioxygenase)
- ALOX5AP (arachidonate 5-lipoxygenase activating protein)
- ANP32A (acidic nuclear phosphoprotein 32 family member A)
- APBA1 (amyloid beta precursor protein binding family A member 1)
- ARFGAP2 (ARF GTPase activating protein 2)
- ARID1A (AT-rich interaction domain 1A)
- ARID5B (AT-rich interaction domain 5B)
- ATF7IP (activating transcription factor 7 interacting protein)
- CACNA1I (calcium voltage-gated channel subunit alpha1 I)
- CAPN10 (calpain 10)
- CASP6 (caspase 6)
- CCL18 (C-C motif chemokine ligand 18)
- CCR1 (C-C motif chemokine receptor 1)
- CD84 (CD84 molecule)
- CENPS (centromere protein S)
- CEP72 (centrosomal protein 72)
- CFH (complement factor H)
- CLEC16A (C-type lectin domain containing 16A)
- DNAJB4 (DnaJ heat shock protein family (Hsp40) member B4)
- DNAJC9 (DnaJ heat shock protein family (Hsp40) member C9)
- DOCK6 (dedicator of cytokinesis 6)
- DPM2 (dolichyl-phosphate mannosyltransferase subunit 2, regulatory)
- DTX3 (deltex E3 ubiquitin ligase 3)
- DYNLL1 (dynein light chain LC8-type 1)
- EDEM3 (ER degradation enhancing alpha-mannosidase like protein 3)
- ERG (ETS transcription factor ERG)
- HEXA (hexosaminidase subunit alpha)
- IFNA2 (interferon alpha 2)
- MBNL1 (muscleblind like splicing regulator 1)
- NOTCH1 (notch receptor 1)
- P2RY13 (purinergic receptor P2Y13)
- PKIG (cAMP-dependent protein kinase inhibitor gamma)
- PPP2R5D (protein phosphatase 2 regulatory subunit B'delta)
- REX1BD (required for excision 1-B domain containing)
- TALDO1 (transaldolase 1)
- TANC2 (tetratricopeptide repeat, ankyrin repeat and coiled-coil containing 2)
- ZSCAN5A (zinc finger and SCAN domain containing 5A)

Down-regulated or lower (105):
CAPN2 DYNC2LI1 DBN1 ELK4 APPBP2 PRAMEF11 CCNH ACOT13 CTTN DSP LAGE3 NR4A2 DRD2 H2AC6 PSMG1 AKT1 IL1B CHST3 HGF GABRG2 GRK3 PTMA DCAKD PAH TAF6
FRAT2 ANKRD36BP2 CLK4 ARSD APAF1 TIMM17B CHRNA4 CHIC2 GABRR2 ATP8B4 C7 DENR PRAMEF12 EED HAUS6 PPP1R13B PSME2 FRAT1 BAD TGM1 ADGRE3 ABHD2 KRT4 PAFAH1B3 ABCC6
KCNK15 LRRC41 TPD52L2 ARL1 ZC2HC1C GK ACTR5 AMH SPTAN1 KIFBP CNOT4 CASP7 DPY19L2P2 CD47 FGFR2 NRG1 BCL6 GUCY1A2 SHB UBE3B MYL9 IKBKE CAD CDKN2D AEBP1
PAICS BICD2 STAT5B EXOC7 KNOP1 LSR ADM FOLH1 DEGS1 CLEC5A GNPDA1 HNRNPC LINC00652 ARMC8 DAXX CDKL5 SMNDC1 TRAM2 PTPRK CNGB3 CHD9 ADAM5 RRP12 H2AZ2 AMD1
TSLIG2 TGFBR2 CD320 ACTB AMBRA1
